# BRD-K42918627_GSK-2126458_HEPG2_24_h_1.11_um

Organism: Homo sapiens
Source: Harmonizome dataset LINCS L1000 CMAP Signatures of Differentially Expressed Genes for Small Molecules
Set type: small molecule perturbation
Association: gene-small molecule associations by differential expression of gene following small molecule perturbation
Measurement: gene expression by L1000 assay

Increased expression (100):
- 1060P11.3
- ABCG1 (ATP binding cassette subfamily G member 1)
- AKR1C1 (aldo-keto reductase family 1 member C1)
- AKR1C2 (aldo-keto reductase family 1 member C2)
- ANXA4 (annexin A4)
- ARG1 (arginase 1)
- BDH1 (3-hydroxybutyrate dehydrogenase 1)
- C1RL (complement C1r subcomponent like)
- C5 (complement C5)
- CALML5 (calmodulin like 5)
- CAMLG (calcium modulating ligand)
- CCNB1IP1 (cyclin B1 interacting protein 1)
- CD36 (CD36 molecule (CD36 blood group))
- CEACAM6 (CEA cell adhesion molecule 6)
- CES1 (carboxylesterase 1)
- CFB (complement factor B)
- COBL (cordon-bleu WH2 repeat protein)
- CP (ceruloplasmin)
- CTDSP2 (CTD small phosphatase 2)
- CYTH1 (cytohesin 1)
- DEFB1 (defensin beta 1)
- EIF4B (eukaryotic translation initiation factor 4B)
- ERBB3 (erb-b2 receptor tyrosine kinase 3)
- F5 (coagulation factor V)
- FAM8A1 (family with sequence similarity 8 member A1)
- FAXDC2 (fatty acid hydroxylase domain containing 2)
- FGA (fibrinogen alpha chain)
- FGB (fibrinogen beta chain)
- FGG (fibrinogen gamma chain)
- FGL1 (fibrinogen like 1)
- FMO5 (flavin containing dimethylaniline monoxygenase 5)
- FOXN3 (forkhead box N3)
- FOXO4 (forkhead box O4)
- GABARAPL1 (GABA type A receptor associated protein like 1)
- GDPD5 (glycerophosphodiester phosphodiesterase domain containing 5)
- GLS (glutaminase)
- GOLGA8A (golgin A8 family member A)
- GOLGA8B (golgin A8 family member B)
- GPX3 (glutathione peroxidase 3)
- GRN (granulin precursor)
- GSDMB (gasdermin B)
- GSTA4 (glutathione S-transferase alpha 4)
- HDAC6 (histone deacetylase 6)
- HSD17B11 (hydroxysteroid 17-beta dehydrogenase 11)
- IFITM1 (interferon induced transmembrane protein 1)
- IGBP1 (immunoglobulin binding protein 1)
- IGFBP1 (insulin like growth factor binding protein 1)
- IRS1 (insulin receptor substrate 1)
- IRS2 (insulin receptor substrate 2)
- ITIH3 (inter-alpha-trypsin inhibitor heavy chain 3)
- KLHL24 (kelch like family member 24)
- LEPR (leptin receptor)
- LETMD1 (LETM1 domain containing 1)
- LGALS3BP (galectin 3 binding protein)
- LGALS8 (galectin 8)
- LOX (lysyl oxidase)
- MET (MET proto-oncogene, receptor tyrosine kinase)
- MKRN1 (makorin ring finger protein 1)
- MTSS1 (MTSS I-BAR domain containing 1)
- NPIPB3 (nuclear pore complex interacting protein family member B3)
- NR4A2 (nuclear receptor subfamily 4 group A member 2)
- NUPR1 (nuclear protein 1, transcriptional regulator)
- ORM1 (orosomucoid 1)
- PCGF2 (polycomb group ring finger 2)
- PCK1 (phosphoenolpyruvate carboxykinase 1)
- PCMTD2 (protein-L-isoaspartate (D-aspartate) O-methyltransferase domain containing 2)
- PIK3R1 (phosphoinositide-3-kinase regulatory subunit 1)
- PLPP3 (phospholipid phosphatase 3)
- PRAF2 (PRA1 domain family member 2)
- PROM1 (prominin 1)
- PYGL (glycogen phosphorylase L)
- RAB4A (RAB4A, member RAS oncogene family)
- RBP4 (retinol binding protein 4)
- RGN (regucalcin)
- RNASE4 (ribonuclease A family member 4)
- RPL39L (ribosomal protein L39 like)
- RPS14P3 (ribosomal protein S14 pseudogene 3)
- SELENOP (selenoprotein P)
- SEPTIN6 (septin 6)
- SERPINF1 (serpin family F member 1)
- SIDT2 (SID1 transmembrane family member 2)
- SNHG32 (small nucleolar RNA host gene 32)
- ST6GAL1 (ST6 beta-galactoside alpha-2,6-sialyltransferase 1)
- STAT6 (signal transducer and activator of transcription 6)
- SULT1A1 (sulfotransferase family 1A member 1)
- SULT1A2 (sulfotransferase family 1A member 2)
- TENT5A (terminal nucleotidyltransferase 5A)
- TF (transferrin)
- TFPI (tissue factor pathway inhibitor)
- TGFBR3 (transforming growth factor beta receptor 3)
- TMC5 (transmembrane channel like 5)
- TNFSF10 (TNF superfamily member 10)
- TRAK1 (trafficking kinesin protein 1)
- TSC2 (TSC complex subunit 2)
- TSPAN3 (tetraspanin 3)
- TWF2 (twinfilin actin binding protein 2)
- TXNIP (thioredoxin interacting protein)
- WDR45 (WD repeat domain 45)
- WFDC2 (WAP four-disulfide core domain 2)
- ZNF277 (zinc finger protein 277)

Decreased expression (90):
- ACAT2 (acetyl-CoA acetyltransferase 2)
- ANXA1 (annexin A1)
- ANXA3 (annexin A3)
- ATAD2 (ATPase family AAA domain containing 2)
- AURKA (aurora kinase A)
- BIRC5 (baculoviral IAP repeat containing 5)
- BRCA1 (BRCA1 DNA repair associated)
- BTG3 (BTG anti-proliferation factor 3)
- CA2 (carbonic anhydrase 2)
- CACYBP (calcyclin binding protein)
- CADM1 (cell adhesion molecule 1)
- CCNA2 (cyclin A2)
- CCND2 (cyclin D2)
- CDC20 (cell division cycle 20)
- CDC25A (cell division cycle 25A)
- CDC6 (cell division cycle 6)
- CDK1 (cyclin dependent kinase 1)
- CDKN3 (cyclin dependent kinase inhibitor 3)
- CENPA (centromere protein A)
- CENPN (centromere protein N)
- CENPU (centromere protein U)
- CEP55 (centrosomal protein 55)
- CKS2 (CDC28 protein kinase regulatory subunit 2)
- COL1A1 (collagen type I alpha 1 chain)
- COL1A2 (collagen type I alpha 2 chain)
- CXCL14 (C-X-C motif chemokine ligand 14)
- CYCS (cytochrome c, somatic)
- DCN (decorin)
- DDIT4 (DNA damage inducible transcript 4)
- ENOPH1 (enolase-phosphatase 1)
- EREG (epiregulin)
- F3 (coagulation factor III, tissue factor)
- FEN1 (flap structure-specific endonuclease 1)
- GINS2 (GINS complex subunit 2)
- GLIPR1 (GLI pathogenesis related 1)
- GTSE1 (G2 and S-phase expressed 1)
- GUCY1A1 (guanylate cyclase 1 soluble subunit alpha 1)
- H4C3 (H4 clustered histone 3)
- HAT1 (histone acetyltransferase 1)
- HMGB2 (high mobility group box 2)
- HMGCS1 (3-hydroxy-3-methylglutaryl-CoA synthase 1)
- ID1 (inhibitor of DNA binding 1)
- ID3 (inhibitor of DNA binding 3)
- IGL (immunoglobulin lambda locus)
- JPT1 (Jupiter microtubule associated homolog 1)
- KIF20A (kinesin family member 20A)
- KLK10 (kallikrein related peptidase 10)
- KPNA2 (karyopherin subunit alpha 2)
- KRT13 (keratin 13)
- LMNB1 (lamin B1)
- MAD2L1 (mitotic arrest deficient 2 like 1)
- MCAM (melanoma cell adhesion molecule)
- MCM10 (minichromosome maintenance 10 replication initiation factor)
- MCM4 (minichromosome maintenance complex component 4)
- MELK (maternal embryonic leucine zipper kinase)
- MKI67 (marker of proliferation Ki-67)
- MSMO1 (methylsterol monooxygenase 1)
- MYBL2 (MYB proto-oncogene like 2)
- NEK2 (NIMA related kinase 2)
- NES (nestin)
- ODC1 (ornithine decarboxylase 1)
- PBK (PDZ binding kinase)
- PEA15 (proliferation and apoptosis adaptor protein 15)
- PNP (purine nucleoside phosphorylase)
- POLE2 (DNA polymerase epsilon 2, accessory subunit)
- RFC5 (replication factor C subunit 5)
- RGCC (regulator of cell cycle)
- RGS5 (regulator of G protein signaling 5)
- RRM2 (ribonucleotide reductase regulatory subunit M2)
- S100A10 (S100 calcium binding protein A10)
- S100A2 (S100 calcium binding protein A2)
- SKP2 (S-phase kinase associated protein 2)
- SLN (sarcolipin)
- SPC25 (SPC25 component of NDC80 kinetochore complex)
- SPRR3 (small proline rich protein 3)
- STMN1 (stathmin 1)
- TAGLN (transgelin)
- TFDP1 (transcription factor Dp-1)
- TMEM158 (transmembrane protein 158)
- TOP2A (DNA topoisomerase II alpha)
- TRIP13 (thyroid hormone receptor interactor 13)
- TUBB4B (tubulin beta 4B class IVb)
- TUBB6 (tubulin beta 6 class V)
- TUBG1 (tubulin gamma 1)
- TYMS (thymidylate synthetase)
- UBE2C (ubiquitin conjugating enzyme E2 C)
- UPP1 (uridine phosphorylase 1)
- VCAN (versican)
- YKT6 (YKT6 vesicular SNARE protein)
- ZWINT (ZW10 interacting kinetochore protein)
